Gene set: Daidzin_NCI-H2030
Species: Homo sapiens
Database: Harmonizome dataset Tahoe Therapeutics Tahoe 100M Perturbation Atlas
Description: Daidzin perturbation in NCI-H2030 cell line (Tahoe Therapeutics)
Set type: drug perturbation
Association: gene-drug perturbation associations by differential expression of gene following drug perturbation
Measurement: gene expression by RNA-seq

Increased expression (100):
EEF1A1 AKAP12 HSPA8 APLP2 UBASH3B FMNL2 MACF1 PDIA6 SAMD4A BNIP3L CALM2 TPD52 EEF2 MLLT10 UBR5 SPTBN1 TRIO FLNB DST TPM3 MYH9 RPL37A MKI67 GBE1 ELL2
PLOD2 DNAJC5 HSP90AB1 ITGB1 ASAP2 PTPRM VEGFA YTHDC1 SPAG5 SFTPA2 EIF4B ARHGEF12 PPFIBP1 PPP6R3 RPL3 HNRNPH3 KMT2C CALR NCEH1 SNX14 RPS2 PABPC1 MSN GOLGA4 AKAP13
P4HA1 CASC3 LPP CFLAR RPS18 LAMB1 SFPQ SMAD3 ATP1A4 PNN SBF2 WAC SYNCRIP EEF1G KCNMA1 ARHGAP21 DNMBP UBC FDPS SREBF2 PTMA BUB3 BCLAF1 CCNY SNAPC1
PPP3CA KIAA0319 CTTN HGS CFDP1 PTPRF RCOR1 PABPN1 APP RPS3 UBAP2L RPS6 NHS MEAK7 PPP1R15A ANXA1 XRCC6 CMIP HADHA SHANK2 ADAM17 HNRNPDL IQGAP3 CKAP5 RAB6A

Decreased expression (100):
TMSB10, FTL, VIM, ROBO2, TXNRD1, PM20D1, HSP90AA1, RPL4, RPLP1, HSPA5, POTEF, EGR1, HDAC9, IER3, OSMR, PTP4A1, RPL19, CXCL8, RPS24, RPL35A, LOC112694756, ARIH1, MKLN1, CYP1B1, YWHAZ,
ERO1A, GAPDH, MORF4L2, S100A6, RHOA, GNB1, ACTG1, RPS20, MT2A, PDE4D, FTH1, BIRC3, RBM39, PDIA3, PCBP2, SDC4, ASH1L, VDAC1, HSPD1, RPLP0, LOC102724023, ZNF207, CAVIN1, LDHA, MYL12B,
ZC3HAV1, SEMA3C, MORF4L1, ANXA2, HNRNPA2B1, BICC1, DENND4A, RAB1A, SLC7A11, SEMA3A, IGFBP3, HNRNPC, THSD4, AFF4, EIF4A2, USP3, GNAS, RPS5, PKM, NCOA7, RPL23, TPM4, MTHFD2L, FNDC3B, MTHFD1L,
GARS1, NFE2L2, IGF1R, ERBIN, RPS16, PSMD14, KHDC4, NABP1, EIF1, WWOX, OLA1, NPR2, BTBD7, TOP2A, NOP58, ZNF804A, TFPI, LRPPRC, YBX3, COTL1, AGO2, PERP, PHLDA1, WIPF2, SLC38A1
